Screen: Cell-essential genes from a targeted transcription factor screen in NCI-H82
Species: Homo sapiens
Database: BioGRID ORCS
Description: this is not a genome-wide screen; the authors screened a targeted kinase domain library in AML versus non-AML cells
Cells: NCI-H82 (Lung Cancer Cell Line)
Setup: Timecourse, 12 Doublings
Phenotype: cell proliferation
Library: Human Kinase Domain-Focused CRISPR Knockout Library (CRISPRn, knockout, Cas9)
Format: Pool, negative selection
Genes scored: 479
Analysis: Log2 Fold Change (L2FC)
Hit criterion: Score.1 (CRISPR Score (CS)) < -1.5
Study: Tarumoto Y (2018), PMID 29526696

Hits (34):
- CHEK1 (checkpoint kinase 1): CRISPR Score (CS) -7.62
- ATR (ATR checkpoint kinase): CRISPR Score (CS) -6.48
- PLK1 (polo like kinase 1): CRISPR Score (CS) -6.27
- CDK7 (cyclin dependent kinase 7): CRISPR Score (CS) -6.2
- AURKB (aurora kinase B): CRISPR Score (CS) -5.62
- TRRAP (transformation/transcription domain associated protein): CRISPR Score (CS) -5.58
- AURKA (aurora kinase A): CRISPR Score (CS) -4.76
- CDK1 (cyclin dependent kinase 1): CRISPR Score (CS) -4.58
- CDK9 (cyclin dependent kinase 9): CRISPR Score (CS) -4.33
- MTOR (mechanistic target of rapamycin kinase): CRISPR Score (CS) -4.32
- CIT (citron rho-interacting serine/threonine kinase): CRISPR Score (CS) -4.07
- PRP4K (pre-mRNA processing factor kinase PRP4K): CRISPR Score (CS) -3.99
- RIOK1 (RIO kinase 1): CRISPR Score (CS) -3.97
- CDC7 (cell division cycle 7): CRISPR Score (CS) -3.69
- WEE1 (WEE1 G2 checkpoint kinase): CRISPR Score (CS) -3.51
- CDK12 (cyclin dependent kinase 12): CRISPR Score (CS) -3.32
- PKMYT1 (protein kinase, membrane associated tyrosine/threonine 1): CRISPR Score (CS) -3.23
- PLK4 (polo like kinase 4): CRISPR Score (CS) -3.04
- RIOK2 (RIO kinase 2): CRISPR Score (CS) -2.97
- CSNK2A1 (casein kinase 2 alpha 1): CRISPR Score (CS) -2.82
- CDK2 (cyclin dependent kinase 2): CRISPR Score (CS) -2.71
- VRK1 (VRK serine/threonine kinase 1): CRISPR Score (CS) -2.67
- WNK1 (WNK lysine deficient protein kinase 1): CRISPR Score (CS) -2.64
- BUB1B (BUB1 mitotic checkpoint serine/threonine kinase B): CRISPR Score (CS) -2.52
- TRPM7 (transient receptor potential cation channel subfamily M member 7): CRISPR Score (CS) -2.51
- HASPIN (histone H3 associated protein kinase): CRISPR Score (CS) -2.28
- TTK (TTK protein kinase): CRISPR Score (CS) -2.27
- PIM1 (Pim-1 proto-oncogene, serine/threonine kinase): CRISPR Score (CS) -2.06
- DYRK1A (dual specificity tyrosine phosphorylation regulated kinase 1A): CRISPR Score (CS) -1.93
- PIK3R4 (phosphoinositide-3-kinase regulatory subunit 4): CRISPR Score (CS) -1.87
- SMG1 (SMG1 nonsense mediated mRNA decay associated PI3K related kinase): CRISPR Score (CS) -1.73
- CDK11B (cyclin dependent kinase 11B): CRISPR Score (CS) -1.69
- PIM3 (Pim-3 proto-oncogene, serine/threonine kinase): CRISPR Score (CS) -1.67
- CDK11A (cyclin dependent kinase 11A): CRISPR Score (CS) -1.58
